lithocholic acid-3899
Homo sapiens, Harmonizome dataset CMAP Signatures of Differentially Expressed Genes for Small Molecules

Set type: small molecule perturbation
Association: gene-small molecule associations by differential expression of gene following small molecule perturbation
Measurement: gene expression by microarray

Increased expression (98):
CST4, ZNF639, TEX14, NNAT, DNAJC16, DOCK9, IFNA17, IL2RG, MUC2, NCDN, CHRNE, SRSF7, NR4A2, SIGLEC7, FLJ22184, TPSG1, IL21, CCZ1B, APBA3, PPP2R5B, VIM, RHAG, IFI6, C8orf44, RGS12,
MAPK8IP3, HDAC6, NEB, NR6A1, TRMT44, FAXDC2, SHANK1, ABCC3, STUM, BTN3A1, MS4A6A, TIMP3, F5, IVL, RHBG, CNTNAP1, BTF3P11, LAT2, SUGP1, ZSCAN32, XIAP, CUL2, LCMT2, H4C5, LCOR,
INSL4, AKAP5, GREB1L, PLP1, FGD1, CAMKK2, LTC4S, DNAJA4, CTSE, TPMT, DUSP4, RGS14, PDGFC, SQSTM1, DRICH1, DICER1, CPQ, PDLIM5, ICAM1, ZFP64, ADRA1B, STAB1, BMP15, OXCT2, LSS,
GPATCH4, MEF2C, RNF125, POU5F1B, CHRNA2, NFKBIL1, SAPCD1, FGF22, KLHL29, SLC1A4, COL1A1, IFIT1, CREBBP, ARVCF, KRT8, TDRD12, PPARD, ZMAT5, C3orf18, MED25, PTAFR, ARID4B, PALM

Decreased expression (98):
- MTA2 (metastasis associated 1 family member 2)
- CPLANE2 (ciliogenesis and planar polarity effector complex subunit 2)
- GABRB2 (gamma-aminobutyric acid type A receptor subunit beta2)
- H2AC13 (H2A clustered histone 13)
- ARHGEF17 (Rho guanine nucleotide exchange factor 17)
- MAB21L4 (mab-21 like 4)
- NPPA (natriuretic peptide A)
- GRTP1 (growth hormone regulated TBC protein 1)
- DGAT1 (diacylglycerol O-acyltransferase 1)
- LZTS3 (leucine zipper tumor suppressor family member 3)
- KLHL25 (kelch like family member 25)
- MRPL52 (mitochondrial ribosomal protein L52)
- SLC25A23 (solute carrier family 25 member 23)
- PODNL1 (podocan like 1)
- DRD1 (dopamine receptor D1)
- MICOS10P1 (MICOS10 pseudogene 1)
- CYP17A1 (cytochrome P450 family 17 subfamily A member 1)
- TFAP4 (transcription factor AP-4)
- SLC7A9 (solute carrier family 7 member 9)
- ETV6 (ETS variant transcription factor 6)
- PIM2 (Pim-2 proto-oncogene, serine/threonine kinase)
- STEEP1 (STING1 ER exit protein 1)
- SPINK5 (serine peptidase inhibitor Kazal type 5)
- RPL13P5 (ribosomal protein L13 pseudogene 5)
- NXPE3 (neurexophilin and PC-esterase domain family member 3)
- FAM204A (family with sequence similarity 204 member A)
- BICDL1 (BICD family like cargo adaptor 1)
- PLEKHG6 (pleckstrin homology and RhoGEF domain containing G6)
- MTCP1 (mature T cell proliferation 1)
- ITM2C (integral membrane protein 2C)
- FBXW4P1 (F-box and WD repeat domain containing 4 pseudogene 1)
- SCGB2A2 (secretoglobin family 2A member 2)
- PAOX (polyamine oxidase)
- RCN1 (reticulocalbin 1)
- TFDP3 (transcription factor Dp family member 3)
- PRSS16 (serine protease 16)
- MMRN2 (multimerin 2)
- BAK1 (BCL2 antagonist/killer 1)
- GPRC5D (G protein-coupled receptor class C group 5 member D)
- CD82 (CD82 molecule)
- TRIM66 (tripartite motif containing 66)
- SLC9A5 (solute carrier family 9 member A5)
- VPS9D1 (VPS9 domain containing 1)
- RPRM (reprimo, TP53 dependent G2 arrest mediator homolog)
- PCDHB3 (protocadherin beta 3)
- OR1D2 (olfactory receptor family 1 subfamily D member 2)
- CHRM3 (cholinergic receptor muscarinic 3)
- RNF122 (ring finger protein 122)
- ZBTB48 (zinc finger and BTB domain containing 48)
- STARD3 (StAR related lipid transfer domain containing 3)
- MAP2 (microtubule associated protein 2)
- MUC3B (mucin 3B, cell surface associated)
- TFF2 (trefoil factor 2)
- GJA9 (gap junction protein alpha 9)
- CACNA1H (calcium voltage-gated channel subunit alpha1 H)
- RNF39 (ring finger protein 39)
- TICAM1 (TIR domain containing adaptor molecule 1)
- ITGA3 (integrin subunit alpha 3)
- DLL3 (delta like canonical Notch ligand 3)
- RGL1 (ral guanine nucleotide dissociation stimulator like 1)
- CLCN6 (Cl-/H+ antiporter 6)
- GPR27 (G protein-coupled receptor 27)
- KRT15 (keratin 15)
- HTR1E (5-hydroxytryptamine receptor 1E)
- FAM120C (family with sequence similarity 120 member C)
- HYI (hydroxypyruvate isomerase (putative))
- ASAP1-IT1 (ASAP1 intronic transcript 1)
- NPFFR1 (neuropeptide FF receptor 1)
- PLEKHF1 (pleckstrin homology and FYVE domain containing 1)
- ZSWIM1 (zinc finger SWIM-type containing 1)
- MFGE8 (milk fat globule EGF and factor V/VIII domain containing)
- GK3 (glycerol kinase 3)
- SOAT2 (sterol O-acyltransferase 2)
- UBTD1 (ubiquitin domain containing 1)
- CHRNA6 (cholinergic receptor nicotinic alpha 6 subunit)
- TNFRSF14 (TNF receptor superfamily member 14)
- INO80D (INO80 complex subunit D)
- C5AR2 (complement C5a receptor 2)
- KLK8 (kallikrein related peptidase 8)
- CCNO (cyclin O)
- FLCN (folliculin)
- ADTRP (androgen dependent TFPI regulating protein)
- KRT13 (keratin 13)
- TGFB1I1 (transforming growth factor beta 1 induced transcript 1)
- GASK1B (golgi associated kinase 1B)
- ADGRE5 (adhesion G protein-coupled receptor E5)
- SYNC (syncoilin, intermediate filament protein)
- TMEM53 (transmembrane protein 53)
- SPTBN2 (spectrin beta, non-erythrocytic 2)
- GLS2 (glutaminase 2)
- RAB3A (RAB3A, member RAS oncogene family)
- DSCAM (DS cell adhesion molecule)
- HOXC8 (homeobox C8)
- WDR33 (WD repeat domain 33)
- TBC1D2 (TBC1 domain family member 2)
- WARS2 (tryptophanyl tRNA synthetase 2, mitochondrial)
- GPNMB (glycoprotein nmb)
- JMJD4 (jumonji domain containing 4)
